Organism: Homo sapiens
Source: Enrichr library LINCS L1000 Chem Pert Consensus Sigs
Set type: genes differentially expressed after treatment with a drug or compound
Resource: https://maayanlab.cloud/sigcom-lincs/#/Download

Up-regulated or higher (247):
A2M, ABCG2, ABHD6, ACOX2, ACSL5, ACTA2, ADGRE1, ADGRG2, AFP, AGT, AHSG, AKAP8, AKR1B10, AKR1C1, AKR1C2, AKR1C3, ALDH1A2, ALDH3A2, AMBP, AMIGO2, AMMECR1, ANG, ANO1, ANXA1, ANXA6,
APOA1, APOA2, APOB, APOC2, APOC3, APOH, AR, ARG1, ARL4A, ARPC5, ATP1A1, BCHE, BCL2A1, BMP2, BST2, C2CD5, C4BPA, CACNA2D2, CADM1, CAPZB, CARHSP1, CAV1, CCL20, CCNB2, CCND2,
CCT4, CD200, CD300A, CDC20, CDCA4, CDH1, CES1, CLEC2B, CNN1, CNOT1, COL1A2, COL4A5, COL4A6, CORO1A, CPB2, CPS1, CRABP1, CRIP1, CX3CR1, CXADR, CXCL2, CYCS, CYP3A4, CYP3A5, DCBLD2,
DEPTOR, DHRS1, DHRS2, DIPK1A, DKK1, DKK2, DKK3, DLK1, DPYSL3, EDN1, EIF5, ENPP1, EXT1, FBLN5, FGA, FGB, FGF4, FGG, FKBP1A, FKBP1B, FMO2, FNBP1, FUS, FZD10, G3BP1,
GALNT2, GBP2, GDF3, GIMAP6, GLT8D2, GNAI1, GPC3, GPX2, GRK5, GSR, HEY1, HLF, HMBOX1, HNRNPC, HOPX, HP, ID1, ID3, ID4, IFI27, IFI44L, IFITM1, IGSF1, IGSF3, IKBKE,
IL1RN, IMPDH2, IQGAP1, ITIH2, ITM2A, IVNS1ABP, KIF14, KLK5, KRT14, KRT17, KRT23, KRT5, KRT7, LAMA3, LAPTM4B, LRRC17, LRRN3, MAP4K4, MAP7, MARCKS, MAVS, MDH1, METRN, MGP, MLPH,
MREG, MYH11, NAB1, NANOG, NAV2, NCAPD2, NELL2, NES, NSG1, NTRK2, NTS, OAS1, OLFM1, OPN3, ORM1, OVGP1, OXTR, PAH, PBX3, PCNA, PDE4DIP, PDIA3, PDLIM1, PDLIM3, PEG10,
PEG3, PGD, PIP, PLAT, PODXL, POSTN, POU5F1B, PPA1, PRDX4, PRKCB, PRSS21, PSMD10, PTN, PTPRM, RAD23B, RBPMS, RET, RHOA, ROBO1, RRAS2, S100A7, SAA4, SCGB1D2, SCGB2A1, SCGB2A2,
SELL, SERPINA1, SERPINA3, SERPINA6, SERPINB9, SERPINC1, SERPIND1, SF3B3, SFTPC, SGCB, SHC1, SLAMF7, SLC2A10, SLC38A2, SLC39A6, SLCO3A1, SLPI, SNRPB, SORT1, SOX9, SPARC, SPARCL1, SPON1, SPP1, SPTAN1,
SPTBN1, SPTSSA, SRSF1, ST6GAL1, ST6GALNAC5, TAGLN, TARDBP, TBL1X, TBX3, TFAP2C, TFF1, TM4SF1, TMEM100, TMEM43, TMOD1, TNFAIP3, TSPAN7, TUBA1A, VNN1, VWA5A, ZBTB35, ZNF586

Down-regulated or lower (242):
ABCF3 AEBP1 AHSP ALDH1A3 ALDH2 ALOX5 ANKMY2 AOC1 AP2S1 APLP2 APOLD1 AQP3 ARID4A ASNS BANK1 BGN BTG1 BTK CA2 CAPG CAPN1 CCDC91 CCN2 CCN3 CCNG2
CCP110 CCPG1 CD37 CD40 CD72 CD9 CDKN1A CDKN1C CFD CFTR CHRM3 CKB CLGN CLTB COL11A1 COMP COXFA4L2 CREB1 CSF2RB CSTA CTBP2 CTBS CTSZ CXCL14 CXCR4
CYFIP2 CYP1B1 DDAH2 DDIT4 DENND1B DNM1L DPEP1 DSE EAF2 EEF1A2 EMX2 F13A1 FADS1 FAM131A FBN2 FCER1A FCGRT FGFR3 FIS1 FOXD1 FPGS FXYD2 FZD2 G0S2 GALC
GALNT3 GATA2 GBE1 GREM1 GRK2 HBB HBD HCK HEBP2 HERPUD1 HIP1R HK2 HMOX1 HOXC6 HPCAL1 HS3ST1 HSD11B2 HSPA13 IFT57 IGLL1 IPO13 IRF7 JMJD6 KAT6B KIF5B
LACTB2 LAT2 LCN2 LEF1 LOXL1 LTB LTBP1 LTBP3 LTF LYZ MAL MAPKAPK2 MBNL2 MCUR1 MDK MECOM MED13 MFAP2 MFAP3L MICU2 MME MMP9 MOXD1 MRPS10 MTCL1
MUC1 MXRA7 MYBL1 MYO6 MZT2A NCF4 NDUFAF1 NFE2 NKX3-1 NMU NOTCH1 ODR4 OLFM4 OPHN1 OTULINL PDGFC PDZD8 PF4 PHLDA1 PLBD1 PLEKHF2 PLIN2 PLOD2 PLTP PLXNA1
PLXNB2 PNP POLE2 PPARG PPBP PPP1R3C PPP3CA PRDX2 PRKAR2B PRSS8 PTK2B PTPRE PTPRO PTX3 QKI QSOX1 RAB11FIP2 RABEP2 RAMP1 RASSF4 REG1A REG1B REG3A RGS2 RHOBTB3
RNASE2 ROGDI RPS4Y1 RRAGA RUBCNL RXYLT1 S100P SATB2 SBF1 SC5D SCD5 SDC4 SEC62 SECISBP2L SERPINF1 SLC12A2 SLC31A2 SLC35A3 SLC38A1 SLC39A8 SLC3A1 SLC4A1 SLC6A8 SLC75A1 SNCA
SPINT2 SSX2IP STK39 TAX1BP1 TBC1D16 TBC1D9 TCL1A TCL1B TCN1 TCTN2 TFRC TGFA TGFBI TIPARP TLK2 TM7SF2 TMC6 TMF1 TOGARAM1 TPD52L2 TPSAB1 TPSB2 TRIB2 TRIB3 TRIM2
TRIM38 TRIM8 TSPYL5 TWIST1 UCHL1 UFM1 VEGFA VPREB3 WDR13 WTAP WWC2 XPNPEP1 ZBTB20 ZEB2 ZHX2 ZMAT3 ZNF652

Gene set: Dizocilpine
